Organism: Homo sapiens
Source: Harmonizome dataset LINCS L1000 CMAP Chemical Perturbation Consensus Signatures
Set type: small molecule perturbation
Association: gene-small molecule associations by differential expression of gene following small molecule perturbation
Measurement: gene expression by L1000 assay

Increased expression (248):
AGL, MAPK1IP1L, TARS1, UBXN2B, GOLPH3, STAT1, NDUFA5, RTRAF, USP32P2, ALDH7A1, AZIN1, MAP4K5, SOS2, ATP11B, TIMM9, ZZZ3, DNM1L, SLC25A46, CHRM3, ADAMTS5, USP22, FMR1, DMXL1, GMNN, RAD21,
MGAT2, ZFPM2, VPS13B, SYNJ2, BMAL2, TMX1, SFPQ, MEX3C, PSMG1, TREM1, KRAS, NAA50, RC3H2, RAP1A, TYW2, EGR1, TOGARAM1, VPS13A, SNX7, ENC1, SPIN1, POLR2K, RAB5A, JRKL, ZFR,
DPYSL3, OTUD4, UQCRB, CLPX, CASD1, ZNF443, IVNS1ABP, FBXW2, CAMK2N1, TERF1, C1D, SLC25A32, DAAM1, MACIR, VAMP7, INTS13, BICD1, ZNF146, RBM41, AGPAT5, G3BP1, RRM2, VCPKMT, ZNF706, AVIL,
SMG1, NUMB, CNIH1, E2F3, NR1D2, AKT3, HIF1A, ADSS2, RABGAP1, STK38L, ZBTB1, ARF6, UBE3A, SMCO4, EIF3J, AKAP8, HADHB, RB1CC1, GABRA5, TCEA1, TAB2, RNF44, FRMPD4, RDH11, MARCKS,
MORF4L1, JAG1, LGR4, MAPK6, AP5M1, MTMR9, UBE2V2, MYL12B, PKD2, PDCL, UBR5, ELOC, CYRIA, BCAT1, FAIM, CHD9, ZNF395, RASAL1, UBE2E1, VPREB1, LRRC8D, RTF1, CDK14, KPNA4, IBTK,
ACYP1, FNBP1, ENY2, ZC2HC1A, DEPTOR, ENTREP2, CALB1, CAMK4, OPRPN, SLC38A1, YARS2, KHDRBS3, HPRT1, KCNK1, SUCLG2, FXYD2, DZIP1, IL15, LDB2, RNF139, INTS3, TAF9, PANK3, WT1, HIVEP1,
SRP9, CLEC2D, LRRC2, TMEM260, PAWR, UBE3C, COL11A1, MSH6, ZNF410, HSPA9, EIF3E, PSMA3, DARS1, THBS2, DOCK4, ALG13, GPHN, L2HGDH, DDX3X, SMC1A, VAPA, TAF2, EGR2, MLLT11, SC5D,
RPS7, FASTKD1, GMEB1, RPS27L, ERO1A, ERH, ST3GAL6, SERINC5, NTAQ1, CHTOP, EPB41L2, CDKN3, HMGXB4, LIMK2, HNRNPK, SAP30L-AS1, GLS, AGRN, ZC3H7A, SLC38A2, MRPL13, RPL23A, BBIP1, EBAG9, TNFRSF8,
NEMF, MOCS1, ADAM17, APBB3, SORL1, KLK1, PIN1P1, SMAD5, TRIB2, RBM25, ALDH5A1, EIF2S1, KAT6B, PPM1B, VEZF1, TMEM135, PCNA, SINHCAF, UBA2, PRRC2C, PUM2, PSMD5, VDAC1, RBM12B, MYH9,
IARS2, BTBD1, TSPYL5, MKKS, ATP5PB, ODR4, KCTD3, AK4, NUSAP1, KCNJ8, MAML1, TMED7, RNF19A, SPRED2, PAIP1, GPSM2, ESF1, CNTN1, SUSD6, SETD5, UBE2K, KLHDC8A, ASPN

Decreased expression (197):
HLA-DRB6, ULBP1, HLA-DMA, CHIA, SECTM1, FUT2, BAG1, FMO5, HAUS5, BSCL2, S100B, TUBB1, VWA5A, NELL2, FRK, SCGB1A1, BTRC, SMPDL3B, LTBP4, CD1C, CHAD, DLX2, GLCE, CIDEA, ABI3BP,
TXNRD3, CYP1A1, RRAS, SPAG6, CD1E, SEMA4F, FMO4, IFT54, H2AC14, TFPI, RAP1GAP, SIRT6, RALY, H2AC13, DNM3, ADTRP, COL9A3, KRT33B, PRKCZ, KLRD1, TYR, TIMM22, CLEC10A, DIDO1, RSPH14,
GEMIN7, CYP2F1, FCER1A, CCR2, TBC1D30, SELENBP1, LYZ, CD207, KAZALD1, MDK, H2BC9, HIF3A, H2AC8, ACKR1, CTNS, CNR2, PSMD1, PIR, TSPAN1, FTL, TUBGCP2, BCKDHA, DNMBP, RAE1, GLB1,
PIGT, PSMD13, PYCARD, BUD23, NAGA, EMP3, PLA2G10, SNRNP25, ALOX15, MB, ITM2C, GAGE1, CEP131, PCDHGB6, MATN4, TSNAXIP1, LMAN2L, C11orf21, TFF1, ECI2, CORO1B, DMBT1, CBR3, ABHD5, GTF2A1,
UBE2L6, ABCB11, PSAP, LRRFIP2, ACSL5, ROS1, IFT52, SLC68A1, CDK5RAP1, TPSAB1, ERLIN1, C1orf35, MMP1, SLC25A20, PGLYRP4, VAMP3, DUOX1, WBP1L, HLA-DMB, CIB2, CNTN5, RTF2, ENTPD7, NAAA, H1-4,
LYPLA2, AMHR2, CISD1, SIGLEC6, HBBP1, KLRK1, SERPINB6, IFNA17, FBXO2, TSEN34, HYDIN, LTB, CD8A, SPINK5, ST14, NUDCD3, ACTR5, RAB26, C4BPA, GNAL, PDCD11, GPR18, CETN2, RHOC, RPS6KB2,
ATP12A, DYNLRB1, CD1A, DSN1, TRPC2, PPP2R5D, FUCA1, NUDT1, ZNF385D, SLC52A1, HLA-C, SOSTDC1, PAFAH2, NPY1R, RNF114, TAS2R14, HLA-A, LRRC36, CPA3, HLA-DQB2, TPK1, ACTR1A, NKIRAS2, HLA-B, PTGS1,
TPD52L2, TSC22D1, LZTFL1, YKT6, TRPV1, NDUFB8, RTN1, DRAP1, MEOX1, LAX1, ID1, SCAMP3, YOD1, NALF2, HLA-DRA, GRAP2, F2RL2, TMEM62, HFE, MAPRE1, FBXW4, SCAND2P

Set: BRD-K38343532
